Organism: Homo sapiens
Source: Harmonizome dataset Tahoe Therapeutics Tahoe 100M Perturbation Atlas
Set type: drug perturbation
Association: gene-drug perturbation associations by differential expression of gene following drug perturbation
Measurement: gene expression by RNA-seq

Increased expression (100):
COL6A3 NDRG1 MT2A IGFBP3 SPARC TGFBI NRXN3 NAMPT AKAP9 GBE1 HYCC1 MT1X SERPINE1 FNIP1 ELL2 VEGFA IL6 GOLGA4 TENT5A FAM13A ARRDC3 CLEC1B ZCCHC7 RNF145 PRELID2
UGCG VEGFC EFNA5 KCNMA1 AP3B1 PTPN14 RICTOR ITGA5 BACE2 ATP13A3 TMEM165 SHB ANKRD11 TMF1 NF1 TGFB1 ZNF638 SEPTIN9 HNRNPC PRKRIP1 CYB5R3 SKIC3 CADM1 COG6 GOLGB1
NCOR2 KMT2E SF3B1 RUNX1 FTH1 CXCL8 YBX1 RAB6A RPL35A ARHGAP35 SRSF11 ERRFI1 TPT1 EGFR WSB1 SNX13 COL6A1 EIF1 MARCHF6 RASAL2 ADM COG5 RABGEF1 RPL23 NALF1
EPAS1 FAM13B AGAP1 LOC112694756 SETD5 SRRM2 CA9 ELP2 OPTN MYH9 LGALS3BP HIVEP2 AHR AVL9 FOSL1 ARB2A ESF1 NFAT5 PLEC TRA2A BNIP3 TBC1D22A ITCH PDXDC1 NUCKS1

Decreased expression (100):
FN1 HSPA5 SERPINE2 GAPDH SDC4 ENO1 ZC3HAV1 HSP90B1 VIM VCL AHNAK TMSB10 PTMA GRB10 TPM4 CALU COL1A2 TIMP3 ACTG1 PRSS23 CANX LOX IGFBP5 PLOD2 COL3A1
B4GALT5 COL1A1 RAB1A SPAG9 ANXA2 HDLBP RAD21 WAC PDIA4 ERC2 SOD2 PALLD ZFAND3 KYNU TFPI2 RPLP1 DDX5 WTAP SEPTIN7 MAP4 CYP1B1 CAV1 PJA2 FLNB CALD1
FBN1 YWHAZ SKP1 RAB10 TNNC1 TANC2 BZW1 PGK1 MACF1 PPFIBP1 TXNIP PTK2 TRIO PCYOX1 CUL3 PHACTR4 HMGB2 UTRN KTN1 F3 UBC SLC25A36 CLTC MEF2A OXR1
AKR1B1 MXI1 PALM2AKAP2 UBE2H ARPC2 NIPSNAP2 PTGES2 MYO1E RSAD2 IFIT3 ARID5B RHEB MLLT3 CEMIP EEF2 MAP4K5 TFPI DNAJC1 GNAQ CUL4B JUN GLS2 BAZ2B NAP1L1 CREBBP

Gene list: Berbamine_SW 1088
Berbamine perturbation in SW 1088 cell line (Tahoe Therapeutics)
